# Doxorubicin-3 mg/kg in Saline-Rat-Bone marrow-1d

Organism: Rattus norvegicus
Source: Enrichr library DrugMatrix
Set type: genes differentially expressed in rat or human cells and tissues after a compound
Resource: https://ntp.niehs.nih.gov/drugmatrix/

Up-regulated or higher (319):
Acsl4 Actr10 Acyp1 Adam15 Adora3 Ahcy Alox15 Alox5ap Amfr Ankrd10 Ankrd13c Anxa1 Ap1s2 Apoe Arf4 Arhgdib Arl8a Arrb2 Atosb Atp5f1a Atp5mc2 Atp5po Atp6ap2 Atp6v0b Atp6v1a
Babam2 Banf1 Bcap31 Bkgd Bnip3l Bpgm Bri3 Btf3 Bzw2 C1qa C1qb C1qbp C1qc C3 C5ar1 Capn15 Ccl6 Ccng1 Ccr5 Cd1d1 Cd44 Cd63 Cd74 Cdc25b Cdc42ep3
Cdkn1a Cdr2 Ceacam1 Cebpd Cfl1 Chst12 Clec4a3 Clta Cnn2 Cnpy3 Col10a1 Col9a2 Copa Cotl1 Cox5a Cox7b Coxfa4l3 Cpne3 Cr1l Creg1 Creld2 Cstb Ctla2a Ctss Ctsz
Cxcl12 Ddx27 Dennd5a Dgat2 Dhrs1 Diaph1 Dnase1l3 Dock8 Dohh Dstn Dusp11 Dusp7 Eef1e1 Eln Emb Ethe1 Exoc3l4 F5 Faap24 Fabp4 Fam76a Farsb Fbxl5 Fcf1 Fcgrt
Fcmr Fcna Fcnb Fech Fgl2 Fkbp11 Fth1 G6pd Gbe1 Gda Ghdc Glod5 Glul Gmfg Gpnmb Gpsm3 Grn Gss Gsta2 Gstp1 Gtf2h5 HIAT1 Hmox1 Hopx Hp
Hrg Hsbp1 Hspa5 Hspe1 Hypk Ibsp Icam1 Id2 Ifngr1 Il16 Ilk Inhbe Irf7 Isca1 Isg20l1 Itm2c Ivns1abp Jchain Kcna2 Kdelr2 Klf6 Kmt2c Krcc1 Lcp1 Ldha
Ldhal1 Lgals3 Lilrb4 Llph-ps1 LOC100910973 LOC120102456 LOC366772 LOC685548 Lrba Lrg1 Lrpap1 Lrrfip1 Lsp1 Lypla2 Lyz2 Macroh2a1 Maf Manf Med1 Mgat3 Mgp Mgst1 Mknk1 Mkrn1 Mmp2
Mpp1 Mrpl17 Mrps5 Msl1 Myadm Ndufb5 Nfe2 Nkg7 Nlgn2 Nme1 Nme2 Nomo1 Npc2 Nptxr Npy Npy4r Oas1k Orm1 Ostf1 P4hb Pabir1 Pacc1 Papola Papss1 Pcolce
Pdia3 Pdlim1 Pecr Pgam1 Pgap6 Pglyrp1 Pilrb2l2 Pklr Plac8 Plbd1 Pld2 Plpp5 Popdc2 Ppp1r18 Ppp4r3a Prf1 Prg2 Prph Psenen Psma6 Psme1 Ptpn11 Ptpn6 Ptprc Pts
Pycard Rab11a Rab5if Rabepk Rai14 Ralb Rassf5 Rbm18 Rbpms2 Rgr Rgs19 Rgs2 Rheb Rhoc Rhog Rilpl2 Rnase3 Rnasek Rnf10 Rnf130 Rpl35a Rps19 Rps20 Rps7-ps20 Rsad2
Rsl1d1 RT1-Da RT1-DMb Samd9 Scamp2 Scn4a Sdcbp Sdf4 Selenof Selenoh Selenop Septin1 Septin5 Sf3b3 Sh2d3c Sh3bgrl3 Shisa5 Skap2 Slc40a1 Slc6a18 Slc7a7 Slpi Smap2 Smco4 Smpd1
Snx3 Sod2 Sparc Spcs3 Srgn Srm Ssr2 Stt3b Sypl1 Tacr1 Tagln Tagln2 Taldo1 Tgoln2 Thada Thpol1 Tk1 Tmcc2 Tmed10 Tmed7 Tmed9 Tmem14c Tmem183a Tmem86a Tmod3
Tnf Tnfsf13 Tpm2 Tpm4 Tram1 Trim5 Tsc22d4 Tspan3 Txn1 Tyrobp Ubl3 Ugp2 Uqcrh Vcam1 Vim Vmp1 Vsir Wdr1 Ybx3

Down-regulated or lower (281):
Cdca8, Rps11, Ptp4a3, Psmb3, Wdr83os, Cdip1, Dkc1, Cyb5a, Hnrnpa1, Ncaph2, Fen1, Arl5c, Sod1, Zbtb7a, Cma1, Nmnat3, Tmem256, LOC682398, Srsf3, Usp32, Kat2b, Ptpa, Xpo7, Lsm14a, Arhgap11a,
Tjap1, Psmd2, Nup210, Hk1, Xpo1, Dut, Cdh1, Slc66a2, Nop53, Slc16a1, Rpl10, Smc3, Msl2, Hdac1, Cdk1, Rpl21, Rmnd5a, Prkd3, Prdx2, Ndufaf3, Memo1, Npm1, Hnrnpk, Limd2, Nup153,
Smox, Ppp1r9b, Atp1b3, Hprt1, Rpl32, Atp6v1c1, Ppie, Racgap1, H2az2, Kifc1, Alas2, Furin, Rrm1, Atg101, Prr14, Zfand6, Anp32e, Tmpo, Grk2, Babam1, Trappc1, Brpf1, Dnajc9, Espl1, Tubb4b,
Trim28, Rexo2, RGD1561181, Gata1, Trir, Ap2m1, Psmd13, Kgd4, Ubqln1, Lage3, Ubl4a, Arl4a, Ccne1, Kel, Dalrd3, Rack1, Cmpk1, Tubb5, Lrwd1, S100a4, Pnp, Idh3g, Asb6, Supt16h, Top1,
Rpp30, Ciao2a, Kif15, Cdkn2c, Serbp1, Kntc1, Lig4, Hmgb2, Rpl23, Ccna2, Scmh1, Ints13, Hmgb1, Tardbp, Pbx3, Ip6k1, Cdc45, Myh9, Bcas2, Rbm10, Hemk1, Ube2b, Eif5, Cnot8, Rbbp7,
Lamp1, Mybl2, Stk38, Pkib, Arid2, Srsf5, Dync1li2, Cnp, Srsf11, Rfc3, Mpnd, Atad2, Cyb561a3, Rpl6, Ndufs7, Zfp36l2, Mxd3, Mrfap1, Gypc, Smc1a, Ctbp1, Fancd2, Tbca, Fbxo7, Numa1,
Tcf19, Sert1, Rps3a, Anapc11, H2ax, Lsm8, Anapc15, Fam120a, Trak2, Wbp2, Hmbs, Emc3, Incenp, Ndufb8, Rpsa, Guk1, Prc1, Zfp469, Clk3, Abcb10, Ppp1cc, Rgs12, Use1, Dek, Hipk1,
H1f0, Zfp513, Pik3cd, Gjd2, Bloc1s2, Tcp1, Ndufaf8, Cdkn3, Fam89b, Gpsm2, Cnppd1, Ubqln4, Nudt16l1, Alad, Dot1l, Calm3, Lyl1, Sae1, Fn3k, Sike1, Sltm, Tpcn1, Cnot9, Tollip, Tbce,
Rnf19a, Cenpt, Zmat2, Puf60, Bag6, Mdc1, Baz1b, Rps8, Tfrc, Ckap5, Hmgn1, S100a9, Ca2, Minpp1, Rps17, Taf4, Rpl12, Haus4, RGD1564906, Hdgfl2, Sf3b2, Rfc2, Spag9, Hbs1l, Ncapd2,
Hnrnpm, Hemgn, Carhsp1, Atp5mc3, Mcm4, Lig1, Rpl10a, Kcnn4, Snrpb, Stmn1, Dazap1, Gclc, Rnps1, Rasa3, Psme4, C17h6orf62-ps1, Rps15, Abcb6, Dapk1, Dpp4, Tlnrd1, Pcna, Rps10, Tpt1, Atp2b1,
Urod, Ccdc47, Arf5, Fem1b, Zdhhc16, Mdh2, Maf1, Ptpn18, Synj1, Atp5mc1, Ifrd2, Usp7, Asic3, Mrpl28, Ypel4, Cic, Mmp14, Sfpq, Rpl39, Sephs1, Mki67, Clk4, Eif2s1, Rb1, Psmc4,
Gtpbp2, Gadd45a, Ewsr1, Zfp598, Bst1, Nap1l4
